Organism: Mus musculus
Source: Enrichr library RummaGEO DrugPerturbations 2025
Set type: genes differentially expressed after treatment with a drug or compound
Resource: https://rummageo.com/

Up-regulated or higher (606):
Nudt2, Ctsf, Ubxn1, Ddx39a, Rpl7, Ndufa5, Rasd1, Fmc1, IFI27L2, Patz1, Arhgap23, Rps3, Glt8d1, Fbxl6, Mrpl15, Cox7a2, Mrps28, Mrps35, Eif3k, Gpx8, Ndufb10, Ap2m1, Ndufs8, Ca3, Dmac1, Slc7a13,
Nnmt, Osgep, Cmbl, Cygb, Rpl23, Cox5b, Nop53, Cox4i1, Rpl32, Sec11a, Gpt, Scand1, CYP21A2, Bloc1s1, Aurkaip1, Cxxc1, Wdr86, Slc22a5, Ndufb6, Pde1b, Slc5a5, Arl3, Micos10, Cd320, Ndufa2,
Pou2af1, Cryzl1, Thoc7, Rpl30, Anapc11, Fam117a, Plagl1, Commd1, Nrde2, Mrpl3, Lpl, Coxfa4, Kctd15, Bcl7c, Eif2d, Hesx1, Rps5, Retn, Chchd2, Ttc39a, Ndufb2, Arl2, Ost4, Mrpl4, Tmed5,
Puf60, Ly6e, Mpst, Gpr174, Arhgef25, Ddt, Pip4p1, Fam171a2, Xab2, Anapc7, Edf1, H2ac19, Abhd6, Secisbp2, Mrpl54, Fam174c, Phb2, Pdcd2, Mlycd, Slc4a11, Tmem238, Cenpv, Rab3ip, Cidec, Greb1l,
Sidt2, Rplp2, Apmap, Atp6v0e, Rhbdl1, Rab2a, Elob, Gigyf1, Ndufb9, Atp5me, Slc29a1, Dhrs11, Radil, Rps15, Washc1, Mmp9, Mrpl55, Mrpl41, Fau, Rps23, Zfyve28, Ovol3, Arl14epl, Nedd8, Rps4x,
Rps20, Ccnl2, Ca14, Lsm1, Cdc26, Rps11, Naa38, Cox7b, Fam193b, Zswim7, Eif3e, Gapdhs, Cdan1, Coq3, Dnajc15, Rpl37a, Zscan26, Spns3, Rab5if, Rdm1, Mrpl51, Tmem80, Sft2d3, Cdkn2c, Arfrp1,
Whamm, Nnat, Dnmt3b, Pttg1ip, Kctd20, Cdk9, Rpl38, Pold1, Psmc5, Rpl13, Mrps18c, Ndufb3, Dtnbp1, Snapc3, Hmces, Anp32b, Ppib, Rpl21, Cox7a2l, Hmgb1, Ndufc1, Mfap2, Dlk2, Meox2, Zfp322a,
Kdg4, Snrpd2, Abhd12, Il17re, Cfd, Omd, Cmc1, Ndufa1, Lgals4, Rps21, Timm21, Zfp598, Ifi35, Gmpr, Snx21, Slc52a2, Atp5f1c, Hnrnpm, Slc25a14, Atp8b3, Rpl28, Cacna1g, Sod1, Spsb2, Cox7a1,
Hypk, Ndufaf8, Hdgfl3, Ndufa3, Fabp3, Glrx3, Atp5f1d, Tafa5, Pex6, Pcdhgc4, Tnmd, Shld1, Bfar, Ndufc2, Timm50, Cox6b1, Gprasp3, Oscar, Phpt1, Selenok, Tbcb, Clasrp, Bex2, Prdx5, Gpn3,
Hdgfl2, Amdhd2, Ppm1m, Fuom, Cisd1, Cntnap2, Rps6, Gjd4, Trabd, Psme2, Crispld2, Ncaph2, Atraid, Rpl36, Khdrbs1, Psmc2, Dot1l, Arpc1a, Paqr4, Bri3, Mcm7, Hpf1, Prkcsh, Rps9, Rps19,
Mrps26, Prpf40b, Cox7c, Slc7a8, Pxmp2, Trim28, Arhgef15, Klhl2, Wnt11, Fxyd1, Rps14, Adam23, Rprml, Pts, C1qtnf5, Ndufa12, Sirt4, Cnpy2, Cyp4v3, Plaat3, Ndufa7, Dus2, Rbm48, Isca2, Nek3,
Sem1, Rhpn2, Bscl2, Fut8, Ankrd10, Vkorc1, Ldb1, Rpl23a, Mrps24, Tmem120a, Tmem205, Rbfa, Ldlrad4, Xrcc6, H3-3A, Smpd1, Rps29, Thumpd2, Rpl10a, Lypla2, Uqcr11, Exosc5, Abi3bp, SERHL2, Katnal2,
Apoc1, Akap8l, Naxe, Ndufs3, Akip1, Preb, Efnb2, Kitl, Rnf167, Ssbp1, Pfdn5, Sugt1, Rps13, Rnaseh2b, Hsd17b11, Txlng, Tmem106a, Rps8, Ssr4, Klhdc8b, Hnrnph2, Fkbp2, Fam234b, Chrac1, Leng8,
Eci2, Cox17, Romo1, Ptpn18, Or51e2, Ca10, Chchd7, Aarsd1, Ffar1, Uqcc3, Rbm10, Atp5mg, Zfr2, Tmem255a, Rpl31, Slc25a34, Elmod1, Gabrr2, Acot13, Cox6c, Or2at4, Nmb, H13, Grina, Coq10a,
Mvb12a, Adig, Cplane2, Crip2, Mrpl2, Fnbp1l, Sall2, Cnppd1, Nxph1, Nop10, Rps15a, Ubn2, Naa80, Btd, Rab24, Rps6kb2, Ephx2, Luc7l2, Ppil1, Idnk, Pop5, Ap2s1, Gpr37l1, Shisa5, P4htm,
S100a1, Ruvbl2, Ap1g2, Trappc6b, Fabp4, Rpn2, Lemd2, Rpl18a, Grhpr, Usp43, Trpt1, Atp5pd, Sec61b, Luzp2, Anapc13, Psme1, Hip1r, Qrfp, Alkbh7, Naprt, Klhdc3, Gcsh, Atp5mf, Cd1d1, Prps1,
Pcdh8, Rpl35a, Atp5mk, Gmnc, Rps28, Ufc1, Pdcd6, Mrps18a, Dpm3, Gpr27, Stk11, Fcgrt, Pspn, Ppm1d, RNASET2, Ndufs5, Rps27a, Wdr76, Pld6, Bacc1, Psmd4, Plekhj1, Gcdh, Eef1b2, Cdk4,
Snrpg, Hirip3, Cox14, Psmb4, Sil1, Ttyh1, Rab40b, Mfng, Chkb, Slc36a2, Siva1, Fxyd4, Atp5f1e, Adam11, Ndufa13, Fahd1, Ip6k1, Cfap77, Rpl27, Kyat3, Cenpp, Nme5, Uqcc6, Hoxd4, Rpl22,
Hsd17b10, Rps17, Ccdc107, Rnf122, Gemin8, Nr1h3, Sdsl, Galt, Ndufs7, Acbd6, Rheb, Wdr45, Alkbh6, Pde2a, N4bp2, Ngrn, Cacnb2, Il15ra, Rpl17, Mrps16, Npm1, Padi1, Dpm1, Nat9, Cisd3,
Pnp, Adtrp, Zranb1, Atp5mj, Etfb, Gstz1, Grip2, Slc35b2, Hdhd3, Malsu1, Chfr, Mboat4, Pou3f2, Srsf1, Tst, Tasor, Hnrnpc, Smim7, Pcdhgb4, Cavin1, Pnma2, Tbp, Mbd6, Hint1, Cfap141,
Ror2, Tmem86a, Kptn, Sox13, Ramp2, Tmem203, Nrbp2, Egfl7, Kdelr1, Metap1d, Uqcrb, Plppr3, Hacl2, Cidea, Casp8, Adipoq, Ccn6, Rpl19, Atp5po, S100a13, Zcchc7, Tex264, Chchd6, Vamp4, Tc2n,
Pgap1, Ndufb11, Rps3a1, Enpp3, Eci1, Ier3ip1, Vstm4, Pnkd, Endog, Shmt1, Btf3, Rpl3, Proca1, Ss18l2, Rpp25l, Tbca, Prtn3, Dcst1, Reep2, Smpd2, Cfap20, Gata5, Use1, Slc35e3, Sdhb,
Eif3i, Coa8, Mterf3, Gnat1, Srsf5, Ntan1, Fgf16, Hmgn2, Prickle3, Rpl13a, Emc9, Znrf1, Cpt1c, Lpcat1, Mrpl27, Yif1a, Cntn3, Mrpl24, Rpl14, Atxn7l2, Abhd18, Sdf2, Glod5, S1pr4, Bcat2,
Smim20, Uqcrq, C1qtnf12, Rps26, Emg1, Dhrs13, Nudt17, Tmed4, Tafazzin, Prpf6, Taf8, Cox5a, Rpl18, Fbxl12, Rpl29, Hdac3, Rpl27a, Ndufs6, Art3, Zfp653, Lsm7, Hmgb3, Tmem71, Ankzf1, Cntfr,
Yif1b, Tug1, Cadm1, Rpl41, Lrpap1

Gene list: GSE255432 7 V 0 IMEGLIMIN MOUSE
Study: GSE255432
